Organism: Homo sapiens
Source: Enrichr library LINCS L1000 Chem Pert
Set type: genes differentially expressed after treatment with a drug or compound
Resource: https://clue.io/

Up-regulated or higher (52):
- CACNA1I (calcium voltage-gated channel subunit alpha1 I)
- OTOF (otoferlin)
- PLXNB1 (plexin B1)
- RPA1 (replication protein A1)
- SRGN (serglycin)
- PLSCR4 (phospholipid scramblase 4)
- POLR3F (RNA polymerase III subunit F)
- PTMA (prothymosin alpha)
- PLS3 (plastin 3)
- CGRRF1 (cell growth regulator with ring finger domain 1)
- KHDRBS3 (KH RNA binding domain containing, signal transduction associated 3)
- SLC22A1 (solute carrier family 22 member 1)
- PODXL (podocalyxin like)
- FBLN1 (fibulin 1)
- SSTR3 (somatostatin receptor 3)
- CA14 (carbonic anhydrase 14)
- SLC17A2 (solute carrier family 17 member 2)
- IL16 (interleukin 16)
- SLC30A10 (solute carrier family 30 member 10)
- NOX4 (NADPH oxidase 4)
- ATP6V0C (ATPase H+ transporting V0 subunit c)
- POP5 (POP5 ribonuclease P/MRP subunit)
- PLP1 (proteolipid protein 1)
- SRC (SRC proto-oncogene, non-receptor tyrosine kinase)
- PLSCR2 (phospholipid scramblase 2)
- SPINK2 (serine peptidase inhibitor Kazal type 2)
- SPPL2B (signal peptide peptidase like 2B)
- KAT7 (lysine acetyltransferase 7)
- SLC22A5 (solute carrier family 22 member 5)
- KRT31 (keratin 31)
- KBTBD11 (kelch repeat and BTB domain containing 11)
- HTR5A (5-hydroxytryptamine receptor 5A)
- SOD2 (superoxide dismutase 2)
- ILK (integrin linked kinase)
- RNASEH2A (ribonuclease H2 subunit A)
- SLC29A1 (solute carrier family 29 member 1 (Augustine blood group))
- DNAH9 (dynein axonemal heavy chain 9)
- NR0B1 (nuclear receptor subfamily 0 group B member 1)
- SLC38A6 (solute carrier family 38 member 6)
- NQO2 (N-ribosyldihydronicotinamide:quinone dehydrogenase 2)
- SRPK3 (SRSF protein kinase 3)
- SLC38A7 (solute carrier family 38 member 7)
- SQLE (squalene epoxidase)
- SERPINB3 (serpin family B member 3)
- PLXDC1 (plexin domain containing 1)
- FOXJ3 (forkhead box J3)
- PRY (PTPN13 like Y-linked)
- PLXNA1 (plexin A1)
- AKAP13 (A-kinase anchoring protein 13)
- RFPL2 (ret finger protein like 2)
- RFX1 (regulatory factor X1)
- RIMS2 (regulating synaptic membrane exocytosis 2)

Down-regulated or lower (55):
- ABAT (4-aminobutyrate aminotransferase)
- ABR (ABR activator of RhoGEF and GTPase)
- ADAMTS9 (ADAM metallopeptidase with thrombospondin type 1 motif 9)
- AKR1C1 (aldo-keto reductase family 1 member C1)
- ALOX5AP (arachidonate 5-lipoxygenase activating protein)
- AMIGO2 (adhesion molecule with Ig like domain 2)
- AP1S2 (adaptor related protein complex 1 subunit sigma 2)
- APRT (adenine phosphoribosyltransferase)
- AQP1 (aquaporin 1 (Colton blood group))
- ARHGEF18 (Rho/Rac guanine nucleotide exchange factor 18)
- ARL3 (ARF like GTPase 3)
- ATP2B3 (ATPase plasma membrane Ca2+ transporting 3)
- ATP6V0E1 (ATPase H+ transporting V0 subunit e1)
- BABAM2 (BRISC and BRCA1 A complex member 2)
- BCAT2 (branched chain amino acid transaminase 2)
- BICD2 (BICD cargo adaptor 2)
- BTF3P11 (basic transcription factor 3 pseudogene 11)
- CADM4 (cell adhesion molecule 4)
- CAMSAP1 (calmodulin regulated spectrin associated protein 1)
- CAPN10 (calpain 10)
- CAPNS1 (calpain small subunit 1)
- CCL5 (C-C motif chemokine ligand 5)
- CD24 (CD24 molecule)
- CD300A (CD300a molecule)
- CGREF1 (cell growth regulator with EF-hand domain 1)
- CLDN7 (claudin 7)
- COPS8 (COP9 signalosome subunit 8)
- CREBZF (CREB/ATF bZIP transcription factor)
- CSTF1 (cleavage stimulation factor subunit 1)
- DENR (density regulated re-initiation and release factor)
- DHRS2 (dehydrogenase/reductase 2)
- DMP1 (dentin matrix acidic phosphoprotein 1)
- DPT (dermatopontin)
- DPYD (dihydropyrimidine dehydrogenase)
- DYRK1B (dual specificity tyrosine phosphorylation regulated kinase 1B)
- EI24 (EI24 autophagy associated transmembrane protein)
- EPHB1 (EPH receptor B1)
- GCG (glucagon)
- GUF1 (GTP binding elongation factor GUF1)
- IPO7 (importin 7)
- ITGAE (integrin subunit alpha E)
- KLHL26 (kelch like family member 26)
- KNG1 (kininogen 1)
- MICALL1 (MICAL like 1)
- MRPS2 (mitochondrial ribosomal protein S2)
- NALF2 (NALCN channel auxiliary factor 2)
- NRCAM (neuronal cell adhesion molecule)
- PPIG (peptidylprolyl isomerase G)
- PPP1R17 (protein phosphatase 1 regulatory subunit 17)
- PRB1 (proline rich protein BstNI subfamily 1)
- PRDX6 (peroxiredoxin 6)
- SLC5A6 (solute carrier family 5 member 6)
- TBC1D13 (TBC1 domain family member 13)
- TMCO1 (transmembrane and coiled-coil domains 1)
- TMEM109 (transmembrane protein 109)

Set: CPC005 PC3 6H-fluocinolone acetonide-10.0
